# ebselen

Organism: Homo sapiens
Source: DSigDB
Evidence: expression signature from Connectivity Map microarrays

Down in HL60 cells (6):
- TERT (telomerase reverse transcriptase)
- DMP1 (dentin matrix acidic phosphoprotein 1)
- SIX3 (SIX homeobox 3)
- RGS1 (regulator of G protein signaling 1)
- BRAP (BRCA1 associated protein)
- FN1 (fibronectin 1)

Up in HL60 cells (9):
ID2, ENPP2, DNAJB1, ME1, HSPA6, HSPA1A, NQO1, HMOX1, HSPA1B

Up in MCF7 cells (26):
- ABCC3 (ATP binding cassette subfamily C member 3)
- ABHD4 (abhydrolase domain containing 4, N-acyl phospholipase B)
- AKR1B10 (aldo-keto reductase family 1 member B10)
- AKR1C1 (aldo-keto reductase family 1 member C1)
- AKR1C2 (aldo-keto reductase family 1 member C2)
- AKR1C3 (aldo-keto reductase family 1 member C3)
- ATF3 (activating transcription factor 3)
- CBR3 (carbonyl reductase 3)
- CGA (glycoprotein hormones, alpha polypeptide)
- DNAJB4 (DnaJ heat shock protein family (Hsp40) member B4)
- EGR1 (early growth response 1)
- FLRT3 (fibronectin leucine rich transmembrane protein 3)
- FOSL1 (FOS like 1, AP-1 transcription factor subunit)
- GCLC (glutamate-cysteine ligase catalytic subunit)
- GCLM (glutamate-cysteine ligase modifier subunit)
- HMOX1 (heme oxygenase 1)
- HSPA1A (heat shock protein family A (Hsp70) member 1A)
- HSPA1B (heat shock protein family A (Hsp70) member 1B)
- HSPA6 (heat shock protein family A (Hsp70) member 6)
- ME1 (malic enzyme 1)
- NDRG1 (N-myc downstream regulated 1)
- OSGIN1 (oxidative stress induced growth inhibitor 1)
- SLC48A1 (solute carrier family 48 member 1)
- SLC7A11 (solute carrier family 7 member 11)
- TRIM16 (tripartite motif containing 16)
- TXNRD1 (thioredoxin reductase 1)

Down in PC3 cells (2):
APP, IFIT1

Up in PC3 cells (12):
- AKR1B10 (aldo-keto reductase family 1 member B10)
- ALDH3A1 (aldehyde dehydrogenase 3 family member A1)
- ATF3 (activating transcription factor 3)
- CDKN1A (cyclin dependent kinase inhibitor 1A)
- CXCL8 (C-X-C motif chemokine ligand 8)
- HMOX1 (heme oxygenase 1)
- HSPA1A (heat shock protein family A (Hsp70) member 1A)
- HSPA1B (heat shock protein family A (Hsp70) member 1B)
- HSPA6 (heat shock protein family A (Hsp70) member 6)
- SLC7A11 (solute carrier family 7 member 11)
- TRIM16 (tripartite motif containing 16)
- TXNRD1 (thioredoxin reductase 1)
